Organism: Homo sapiens
Source: CM4AI KOLF21J CRISPRi Gene Perturbation Atlas, Harmonizome

Up-regulated genes (219):
ABCC11, ACVR1B, ACY3, AKAIN1, ALDH3B2, ANAPC11, ANKRD33, ARAP1, ARPP19, ATP13A4, ATP6V0A4, BLMH, BTN1A1, BTNL8, BTNL9, C15orf62, C1QTNF1, C21orf140, CA5A, CABLES1, CALHM5, CARD6, CARMIL3, CATSPER2, CCDC116,
CCDC38, CCDC78, CDK20, CDRT15L2, CFAP107, CFAP157, CFAP206, CFAP298, CFP, CGB7, CHAT, CHRM4, CHRNA10, CIDEC, CILK1, CIMIP7, CLDN19, CLEC17A, CMPK2, CNN3, CNTN6, COG8, COPZ2, CYP2C8, DAPK3,
DDX1, DHRS9, DNAAF1, DOCK8, DOP1A, DPPA3, DUSP9, EMCN, EXOC3L1, FAM151A, FBN2, FGF6, FOXR1, FPR3, FUT6, FXYD4, GABRA6, GABRD, GARIN1A, GATA4, GDNF, GNGT2, GOLGA7B, GOLGA8O, GPR150,
GPR55, GRP, GYPB, GYS2, H2BC6, H2BW2, H4C14, HAS1, HEXIM2, HHEX, HLA-G, HMGB4, HSD17B12, HSPA1L, ICAM2, IL40, IQCF1, ISL1, ITIH6, KAZALD1, KCND3, KCTD12, KIAA1755, KLLN, LAMP3,
LCP2, LDHC, LIM2, LMX1B, LOC128125816, LY6G6D, LY6S, LYVE1, MAL, MAP3K19, MFAP5, MORC1, MORN1, MS4A12, MS4A4E, MT1A, MTERF2, MUC17, NOTCH2NLR, NPIPA6, NPPA, NPPC, NR4A3, NUP155, NUP210,
OASL, OR51I2, OR5A1, OR5B2, ORM2, OTOL1, PAFAH1B1, PAPOLB, PAQR8, PARP3, PATE1, PCDHGA3, PCDHGB5, PDE7B, PEG10, PISD, PKD2L1, PNPLA1, POLG, PPIAL4H, PPP1R14D, PRDM16, PRG4, PRR15L, PRRX1,
PRSS22, PRSS54, PSKH2, PTGS1, RBBP8NL, RBM20, REEP6, RGS21, RLBP1, RNF183, RPRD2, RPS6KA6, RS1, RUNDC1, S100Z, SCN3A, SCRT1, SDR9C7, SDSL, SERPINA5, SETSIP, SFSWAP, SHCBP1L, SIX6, SLC17A3,
SLC22A10, SLC22A13, SLC2A4, SLC2A5, SLC30A2, SLC44A5, SLC4A3, SMIM5, SNW1, SOBP, SPDYE4, SPI1, SPTAN1, STN1, STRA8, TAF7L, TAS2R13, TBC1D21, TBC1D22A, TBX10, TBX20, TEKT2, THRSP, TMEM151A, TMEM179,
TMEM268, TMEM45B, TMEM86B, TMOD4, TNFAIP6, TRIML1, TRPM2, TSPAN1, TTC24, TUFT1, TXLNB, UCP3, UFSP1, USP39, WDR33, WNT16, WNT5B, XCL2, ZIC4

Silenced gene: NUDT4
